# TH

Organism: Homo sapiens
Source: Harmonizome dataset LINCS L1000 CMAP CRISPR Knockout Consensus Signatures
Set type: gene perturbation
Association: gene-gene associations by differential expression of gene A following perturbation of gene B
Measurement: gene expression by L1000 assay

tyrosine hydroxylase. The protein encoded by this gene is involved in the conversion of tyrosine to dopamine. It is the rate-limiting enzyme in the synthesis of catecholamines, hence plays a key role in the physiology of adrenergic neurons. Mutations in this gene have been associated with autosomal recessive Segawa syndrome. Alternatively spliced transcript variants encoding different isoforms have been noted for this gene. [provided by RefSeq, Jul 2008] (NCBI Entrez Gene Database, 7054)

Increased expression (250):
HERPUD1, BMP4, CHAC1, NCOA3, SCD, TMSB15A, PRKAR2B, FZD6, DKK1, STXBP2, RPA3, LOX, NMU, PRDX2, TXNDC9, RGCC, FABP4, ITGAE, LXN, CD36, CLU, CHN1, FADS1, SLC38A2, CD52,
CLEC2B, MAD2L1, RGS5, ZBTB18, MXI1, CPA3, NNMT, FRZB, ANXA1, CA2, COMMD8, MBOAT7, DCK, STMN2, TMEM47, ADIRF, MPO, FHL1, TSPAN7, RPS4Y1, IFT57, FST, MAOA, CSTA, CAV1,
GNG10, ZNF423, BEX1, CETN2, GJA1, FKBP1B, CITED2, TMEM14B, TBC1D9, PDP1, NDFIP1, LMO2, KCNJ2, LTBP1, H1-2, EPHA4, ARHGAP29, RBX1, PDCD10, CEP70, SRGN, HHEX, CASP2, NDN, JCHAIN,
TMT1A, CEBPA, ADCY2, CYBRD1, HPGD, FASN, CTSG, ORC4, NDUFB5, FSTL1, BCL11A, TMEM126B, CA4, NDUFS4, EFHC2, DCXR, METTL5, FOLR1, FASTKD3, TAL1, ACAT2, BEX4, FOXF1, HAT1, OXCT1,
PLEKHF2, LAMP3, GNG11, GREM1, FBXO11, PFDN5, PRKACB, EVI2A, COX7B, EZR, ENPP4, GOLT1B, SKP1, PPP1R3C, ZNF331, DNAJB9, WASF1, MID1IP1, CYP4B1, CD302, MCFD2, ELANE, TPRKB, LY96, SC5D,
ZDHHC6, CD83, SAMSN1, MED28, MAT2B, CLC, C1orf54, CIAO3, CNN3, RGS10, TNNT1, HPGDS, PCLO, DEFA4, POLE2, VRK1, OIP5, ABCC4, ATP6V1D, DPM1, LRRC17, CCNG1, ISL1, PRDX3, ACADM,
MDFIC, PAQR3, CRELD2, YPEL5, EAPP, CD99, CHKB, APIP, MGAM, IFT52, ST13, CLCA4, LSM6, PFDN4, CSRP2, CAV2, GPX3, MAP2K6, SLC25A24, HTRA1, TCEAL9, LEPR, PPA2, CEL, GPR37,
DHRS3, FBXO5, ALCAM, HSDL2, HOXD1, C1orf174, NQO2, NDUFB3, STOM, MAGEH1, APOC1, TOX, EFEMP1, PLN, COL4A3, CDKN2C, ANGPT1, ESM1, NDUFB6, IDH1, TMEM50B, ATF1, UGCG, CEBPG, MOAP1,
FOXF2, KRT19, PPP1CB, BTG3, BBOF1, BCAS2, ASPH, AKAP8, ANKMY2, SREBF1, MRPL49, EAF2, CYB5R4, UBE2E3, HEY1, EFHC1, MREG, ELOVL5, PAK2, MS4A3, TRAPPC2L, CFD, COPS4, SEPTIN10, PID1,
ENY2, SPC25, CD200, ADAM9, PPP2R3A, MSMO1, PCLAF, PKIA, UBE2B, DNAJC9, BMX, HADHA, EIF2AK2, TPSAB1, IDI1, AQP1, NDUFAB1, PRG2, DYNLT1, ATP1A2, FLT1, TIMM8B, ITGB3BP, CDCA4, CCNE2

Decreased expression (250):
TFF1, CD320, TGFBI, SERPINA1, TFF3, MUC5B, PHLDA2, KLF6, XIC, COPS7A, TCN1, HSPA1A, CXCL5, LAMC2, ADO, RELB, RNF128, CEACAM5, SERPINA3, FMOD, TSPAN8, MX1, EGR2, IL32, SFRP4,
XPO7, COL9A3, PHLDA1, TGFBR3, ISLR, RRAGA, KRT7, KRT14, WT1, VEGFA, GPRC5A, S100A11, KYNU, INPP4B, NFE2L3, GZMB, CLTB, NPIPB3, GPX2, OAS3, LGALS4, NOP2, PRF1, KLRK1, IRF7,
TCAF1, SLC27A2, MAP7, PDZK1IP1, TNFRSF10B, ZMAT3, SMAD3, TM4SF1, IFIT3, CTPS1, ALB, BUD23, SFRP1, MLXIP, COL16A1, IL2RG, SIRT3, RBM34, SLC12A2, GLDC, MMP7, RHOC, MIA, IL1RN, IPO13,
LRP4, EGR1, APOD, SLC6A14, JMJD6, KRT17, TRAPPC3, NTRK2, IFI27, KANK1, SERPINB5, AZGP1, GZMH, EPHB3, MVP, RNASET2, OASL, CXCL10, CCL5, LAMB3, ECM1, IFI44L, CDKN1A, COL4A2, ADGRE5,
CXCL11, VPREB1, NKG7, NEAT1, TAP1, CLIP2, SERPINA5, SCGB2A2, MPHOSPH8, SPATA20, PCDH9, COL15A1, GBP2, LGALS3BP, MACF1, PLEKHB1, CACNA1D, KLF4, CREB3L1, EMILIN1, DNAJC12, TEAD4, CD81, MMP1, NOTCH2NLA,
SH3YL1, CTSE, EEIG1, CD8A, MYO1E, ATP6V0E2, CDC25B, PYGB, SULT1C2, ACTN4, AGR2, FBP1, PMEPA1, GNLY, FAM53B, ANO1, SIGLEC1, IL2RB, GAREM1, MUC13, OAS2, DIO1, GCNT3, IFITM1, YBX3,
LMNA, ABCA2, AKR1B10, SLC67A1, TRIO, RIGI, TRIP6, ZYX, ACIN1, IRF9, CNOT4, LAD1, TRIB2, GRIA2, ITK, E2F2, HELZ, PLOD1, TNFRSF1A, LAMB1, CLSTN3, LY6E, ATP8B1, NCOR2, LIPG,
ME3, PCSK1N, KIF13B, SMARCA2, SYNGR3, UBA1, TESC, MARCKSL1, PLOD3, TFF2, ECPAS, SEMA4D, MUC5AC, GALNT3, TAP2, PRKCA, ATF5, DUSP4, SOX4, MMP12, CCND2, OPN3, DPP6, GBP1, KCNN2,
PSCA, C1RL, TIMM17B, OGN, DNAJC7, FCGBP, ENO1, SLC22A1, PUM3, DSP, DNAJC1, IFIH1, GNL2, PLCB4, BMERB1, ZNF185, CXCL2, HERC6, RET, UPP1, TAOK3, LSR, AUTS2, LAMP1, GABARAPL1,
PEBP1, ANXA6, MAD1L1, HIP1R, COG7, CX3CR1, GREB1, CADM1, LINC00623, PPM1H, CALB1, CTSW, NCALD, CD247, MPRIP, FAIM2, CYP1B1, GPR171, RHBDF2, CYP1A1, SIDT2, FUS, PARP12, PSPC1, GTF3C1

Link: https://ncbi.nlm.nih.gov/gene/7054
